Aspirin-375 mg/kg in Corn Oil-Rat-Kidney-3d
Rattus norvegicus, Enrichr library DrugMatrix

Set type: genes differentially expressed in rat or human cells and tissues after a compound
Resource: https://ntp.niehs.nih.gov/drugmatrix/

Up-regulated or higher (278):
Abca2 Abhd17c Abt1 Acaa1b Acadvl Acsl4 Acss2 Adora3 Adra1b Akr1b1 Akr7a3 Alcam Amfr Ankrd13c Anp32a Anxa1 Anxa5 Araf Arf5 Arhgdib Arrdc1 Aspa Atp1b3 Atp5mc1 Atp5mc2
Atp6v0b Bach1 Banf1 C17h6orf62-ps1 C1qc C2cd5 Ca2 Calb1 Calm3 Capg Capn15 Cbr4 Ccr5 Cd320 Cdo1 Ces1c Chmp6 Chst10 Clcnka Cmpk1 Cnn3 Cope Cox7b Cp Cpq
Crem Cryab Csrp1 Cth Ctsh Ctss Cxcl12 Cyb5a Cyp2e1 Dab2ip Dao Dapk1 Dcn Ddi2 Derl1 Dis3l Dpm2 Dpys Dstn Dusp7 Echs1 Eef2 Eif2s2 Eif4a1 Epcam
Etf1 Faap24 Fam111a Fam180a Fhl1 Fkbp5 Fmo3 Foxa3 Furin Fxyd2 Gabarap Gamt Gclc Gclm Gdf15 Gdi2 Glul Gng13 Got2 Gpha2 Gpm6a Grem1 Gss Gstm1 Gstp1
Gucy1b2 Guk1 H1f0 Hadh Hdac6 Herpud1 Hmga2 Hnmt Hpgd Hpn Hrk Hsd17b10 Hspe1 Ibsp Immt Imp4 Inmt Ipmk Irf7 Kcna2 Kcnt1 Kdelr1 Khk Kiaa1191 Klf9
Kmt2b Kmt2e Kmt5a Ldha Ldhal1 Lgals8 LOC100910973 LOC103690178 Loxl1 Lrrc42 Lyz2 Macrod1 Mag Mepce Mgat3 Mgp Mif Mrpl9 Mrps5 Mtch2 Mtmr11 Myh9 Napa Ndufb8 Nid2
Ninj1 Nit2 Nlgn2 Nob1 Nop53 Npm1 Nprl2 Nptxr Nr2f2 Nudt4 Nupr1 Oas1k Odc1 Osgin1 Oxa1l Pacsin2 Pcsk7 Pdlim4 Pecr Per1 Pex5 Pfdn5 Pkib Pklr Pnrc2
Polr2i Popdc2 Ppp1r1a Ppp1r1b Prlr Prph Prrt1 Psat1 Psmb7 Psmc2 Psme1 Ptges Pth2r Rab11a Rab29 Rapgef5 Rbpms2 Rcor1 Retsat Rfc1 Rfng RGD1561181 Rhoa Rin2 Rita1
Rnaset2 Rnf19a Rpl10 Rpl12 Rpl13a Rpl23 Rpl29 Rpl35a Rpl39 Rps10 Rps17 Rps19 Rps3a Rpsa RT1-Da Rwdd4 S100a4 Sae1 Selenof Sert1 Slc25a30 Slc39a13 Slc45a3 Slc6a18 Slc7a12
Slco1a1 Slco1a8 Smad5 Smpd1 Snn Spcs3 Spp1 Srrm2 Srsf5 Stn1 Stx7 Sult1c2a Tacr1 Tagln2 Taldo1 Tbce Tfg Timm8a1 Tmbim6 Tmed7 Tmem176a Tmem205 Tmem223 Tmlhe Tmub1
Tnf Tns1 Tomm34 Top1 Tpm4 Trap1 Trmt2a Tsc22d2 Tsc22d3 Tsku Tspan8 Txn1 Ube2b Ubl4a Ugdh Umod Uqcrc2 Usp2 Usp40 Vamp2 Vps25 Vps51 Wbp1l Xpo1 Ybx1
Ypel3 Ywhah Zfx

Down-regulated or lower (322):
Dus1l Atp6v1c1 Btbd1 Kdelr2 Ctbp1 Nat8f3 Coq7 Casr Abcf2 Arl2bp Cnot2 Cxcl16 Eef1b2 Gal Pdk2 Atp5po Lrp2 Dnpep G6pc1 Rybp Mpst Atp5f1c Bzw1 Anpep Tmed2
Pdcd6ip Zfand6 Tsen34 Lyplal1 Pnpla2 Rnase4 Fibp Hao2 PTHR1 Gatm Tpcn1 Copg1 Glyatl2 LOC302085 Acadm Dio1 Mrps12 Ran Mtarc2 Rnf7 Rbm8a Pyroxd2 Dhtkd1 Galnt11 Perp
Ndufa5 Tpt1 Tmem256 Bkgd Slc22a18 Yrdc Hmgn3 Htra1 Sephs2 Igsf11 Cxxc5 Acsm2 Bpnt1 Dnlz Ipo7 Mrps7 Spp2 Akr1a1 Thap4 Nit1 Slc17a5 Rexo2 Rps11 Degs1 Zfp36l1
Mat2b Mrpl41 Clpx Arl6 Ren Park7 Manba Lamp1 Dpp7 Sar1b Mrpl42 Rbis Plpbp Sdcbp Rhcg Ndufs7 Cisd3 Adamts1 Lsm10 Gk Ankmy2 Fos Pacc1 Phpt1 Mrps35
Arid2 Stmp1 Fmo1 Aif1 Pgap6 Sostdc1 Gars1 Grhpr Tspan3 Dhrs3 Psma4 Rtl8a Rps6 Larp4b Emcn Bex3 HIST1H4B Wbp2 Prpsap2 Sccpdh Mgst1 Psph Cops6 Prelid1 Ddc
Igfbp5 Tm9sf2 Esd Rhot1 Sparc Arl8b Anp32e Atp5f1a Tubb4b Dram2 Slc4a4 Ak2 Adi1 Cnpy3 Ptcd3 Tpp1 Rbp1 Smim7 Hnrnpk Sdhb Serp1 Ahcy Cops4 Gsta3 Acox1
Ldhb Bri3 Atp5mc3 Cryz Slc22a2 Slc3a1 Dmac1 Phb2 Txnip Akt2 Pck1 Hoga1 Polr2g Egf Rps8 Cd74 Ehd1 Msrb1 Churc1 Selenop Rida Sptlc1 Eci3 Snx6 Neurl2
Stmn1 Snx5 Ndufb5 C13h1orf115 Apoe Chmp5 Vdac3 Ggh Ezr Fbln5 Hspa5 Hspa8 Rpl6 Gspt1 Mrpl16 Hmgn1 Nrep Atrnl1 C1qbp Pnrc1 Comt Sesn1 Tmem14c Uqcrh Rbbp7
Arpin Tollip Acy1 Parp16 Rere Septin4 Sf3b2 Psmd4 Hsbp1 Isyna1 Dcxr Pxmp2 Nipsnap1 Cstb Glb1 Skap2 Fbxw5 Ncbp1 Atp1b1 Uba2 Timm10 Sdhd Tmed10 Prmt2ip Nfe2l2
Rad23b Itm2c Cops9 Cul3 Gsta2 Cltc Maf Coa4 Plac8 Dlat RGD1564906 Clp1 Slc40a1 Tbca Scp2 Atp5mf Kgd4 Anapc5 Apcs Plbd2 Nudt18 Cisd1 Ltbp4 Tmem51 Eif5
Adss2 Bnip3l Me1 Pgam1 Ckap5 Bsg Psmd12 Rnf10 Pccb Acaa2 Calml4 Ptpn11 Lrpap1 Coprs Slc37a4 Slc16a1 L3hypdh Fundc1 Rab5if Cltrn Cycs Mrpl28 Ankrd10 Rbm22 Slc25a3
Acta2 Xylb Ethe1 Pcbp1 Trim28 Fuom Pnp Dgkg Map4k3 Jun Nme2 Tgm2 Chchd3 Coa5 Vdac2 Mrpl30 Acp2 Mrpl17 Tmem150a Atp5pb Snw1 Vps29 Ndel1 Tmem126a Yipf1
Mrps33 Enpep Mpc1 Slc25a10 Defb1 Klc1 Ndufb11 Pah Gnptg Hexa Echdc1 Mrps25 Acyp1 Pgk1 Fbp1 UGT1A6 Btf3 Zfp469 Zfyve21 Marchf6 Manf Fth1
